# LJP006 HCC515 24H-PI-103-1.11

Organism: Homo sapiens
Source: Enrichr library LINCS L1000 Chem Pert
Set type: genes differentially expressed after treatment with a drug or compound
Resource: https://clue.io/

Up-regulated or higher (103):
- MAGED1 (MAGE family member D1)
- CTSO (cathepsin O)
- ATP2B1 (ATPase plasma membrane Ca2+ transporting 1)
- ATF4 (activating transcription factor 4)
- WDR19 (WD repeat domain 19)
- LXN (latexin)
- BBS1 (Bardet-Biedl syndrome 1)
- SLC7A11 (solute carrier family 7 member 11)
- POLD4 (DNA polymerase delta 4, accessory subunit)
- LZTFL1 (leucine zipper transcription factor like 1)
- RCBTB2 (RCC1 and BTB domain containing protein 2)
- SULT1A1 (sulfotransferase family 1A member 1)
- HEBP1 (heme binding protein 1)
- VCAN (versican)
- TSPAN31 (tetraspanin 31)
- SLC67A1 (solute carrier family 67 member 1)
- CRIP1 (cysteine rich protein 1)
- NPTX2 (neuronal pentraxin 2)
- FAP (fibroblast activation protein alpha)
- SFRP4 (secreted frizzled related protein 4)
- NUPR1 (nuclear protein 1, transcriptional regulator)
- NEAT1 (nuclear paraspeckle assembly transcript 1)
- RSRP1 (arginine and serine rich protein 1)
- MAGED2 (MAGE family member D2)
- LAMB2 (laminin subunit beta 2)
- CAMLG (calcium modulating ligand)
- CP (ceruloplasmin)
- PDGFD (platelet derived growth factor D)
- MTMR11 (myotubularin related protein 11)
- FN1 (fibronectin 1)
- SPAG9 (sperm associated antigen 9)
- GPX3 (glutathione peroxidase 3)
- TXNIP (thioredoxin interacting protein)
- RPS4Y1 (ribosomal protein S4 Y-linked 1)
- TSC22D3 (TSC22 domain family member 3)
- TFPI (tissue factor pathway inhibitor)
- RABAC1 (Rab acceptor 1)
- COL5A2 (collagen type V alpha 2 chain)
- KDELR3 (KDEL endoplasmic reticulum protein retention receptor 3)
- ENPP1 (ectonucleotide pyrophosphatase/phosphodiesterase 1)
- ORAI3 (ORAI calcium release-activated calcium modulator 3)
- EIF1AY (eukaryotic translation initiation factor 1A Y-linked)
- DDAH2 (DDAH family member 2, ADMA-independent)
- ZNF586 (zinc finger protein 586)
- IL1R1 (interleukin 1 receptor type 1)
- COL11A1 (collagen type XI alpha 1 chain)
- DUSP6 (dual specificity phosphatase 6)
- ANXA2 (annexin A2)
- TPP1 (tripeptidyl peptidase 1)
- CEACAM6 (CEA cell adhesion molecule 6)
- MPPED2 (metallophosphoesterase domain containing 2)
- RBFOX2 (RNA binding fox-1 homolog 2)
- ALDH2 (aldehyde dehydrogenase 2 family member)
- CCNG2 (cyclin G2)
- MSLN (mesothelin)
- RAB31 (RAB31, member RAS oncogene family)
- NOP53 (NOP53 ribosome biogenesis factor)
- LMBRD1 (LMBR1 domain containing 1)
- NPIPB3 (nuclear pore complex interacting protein family member B3)
- RPL31 (ribosomal protein L31)
- LETMD1 (LETM1 domain containing 1)
- PLD3 (phospholipase D family member 3)
- F13A1 (coagulation factor XIII A chain)
- CA12 (carbonic anhydrase 12)
- PBX1 (PBX homeobox 1)
- SCNN1A (sodium channel epithelial 1 subunit alpha)
- OSBPL1A (oxysterol binding protein like 1A)
- CLDN10 (claudin 10)
- AGR2 (anterior gradient 2, protein disulphide isomerase family member)
- VAT1 (vesicle amine transport 1)
- HGSNAT (heparan-alpha-glucosaminide N-acetyltransferase)
- ASCL1 (achaete-scute family bHLH transcription factor 1)
- SLC16A4 (solute carrier family 16 member 4)
- TTC17 (tetratricopeptide repeat domain 17)
- GDPD5 (glycerophosphodiester phosphodiesterase domain containing 5)
- SAT1 (spermidine/spermine N1-acetyltransferase 1)
- TSPAN4 (tetraspanin 4)
- ASS1 (argininosuccinate synthase 1)
- H2BC5 (H2B clustered histone 5)
- TNNT1 (troponin T1, slow skeletal type)
- PDGFC (platelet derived growth factor C)
- QPCT (glutaminyl-peptide cyclotransferase)
- SERINC3 (serine incorporator 3)
- FKBP14 (FKBP prolyl isomerase 14)
- GAA (alpha glucosidase)
- SEL1L3 (SEL1L family member 3)
- AAMDC (adipogenesis associated Mth938 domain containing)
- ZNF264 (zinc finger protein 264)
- GATAD1 (GATA zinc finger domain containing 1)
- ZBTB38 (zinc finger and BTB domain containing 38)
- SMARCA1 (SNF2 related chromatin remodeling ATPase 1)
- GUSBP3 (GUSB pseudogene 3)
- H2AC6 (H2A clustered histone 6)
- DAB2 (DAB adaptor protein 2)
- OPN3 (opsin 3)
- GRN (granulin precursor)
- ASMTL (acetylserotonin O-methyltransferase like)
- ABCC3 (ATP binding cassette subfamily C member 3)
- WDTC1 (WD and tetratricopeptide repeats 1)
- PAN2 (poly(A) specific ribonuclease subunit PAN2)
- FOXO4 (forkhead box O4)
- SELENOP (selenoprotein P)
- NFE2L1 (NFE2 like bZIP transcription factor 1)

Down-regulated or lower (75):
- AKAP12 (A-kinase anchoring protein 12)
- ALDH1A3 (aldehyde dehydrogenase 1 family member A3)
- ASF1B (anti-silencing function 1B histone chaperone)
- ATAD2 (ATPase family AAA domain containing 2)
- CA2 (carbonic anhydrase 2)
- CALR (calreticulin)
- CCL2 (C-C motif chemokine ligand 2)
- CCNE2 (cyclin E2)
- CCNF (cyclin F)
- CDC25A (cell division cycle 25A)
- CDC6 (cell division cycle 6)
- COL6A2 (collagen type VI alpha 2 chain)
- CTPS1 (CTP synthase 1)
- CXCL9 (C-X-C motif chemokine ligand 9)
- DDX21 (DExD-box helicase 21)
- DNMT1 (DNA methyltransferase 1)
- DTL (denticleless E3 ubiquitin protein ligase adapter)
- EEF1A2 (eukaryotic translation elongation factor 1 alpha 2)
- FABP5 (fatty acid binding protein 5)
- FEN1 (flap structure-specific endonuclease 1)
- FOSL1 (FOS like 1, AP-1 transcription factor subunit)
- FSD1 (fibronectin type III and SPRY domain containing 1)
- GBP1 (guanylate binding protein 1)
- GEM (GTP binding protein overexpressed in skeletal muscle)
- GINS1 (GINS complex subunit 1)
- GPER1 (G protein-coupled estrogen receptor 1)
- GREM1 (gremlin 1, DAN family BMP antagonist)
- GTPBP4 (GTP binding protein 4)
- IGFBP3 (insulin like growth factor binding protein 3)
- IGKC (immunoglobulin kappa constant)
- IGL (immunoglobulin lambda locus)
- IL13RA2 (interleukin 13 receptor subunit alpha 2)
- IL1RN (interleukin 1 receptor antagonist)
- IL32 (interleukin 32)
- IL6 (interleukin 6)
- ITM2A (integral membrane protein 2A)
- JCHAIN (joining chain of multimeric IgA and IgM)
- KPNA2 (karyopherin subunit alpha 2)
- KRT15 (keratin 15)
- LTF (lactotransferrin)
- MALL (mal, T cell differentiation protein like)
- MAP3K5 (mitogen-activated protein kinase kinase kinase 5)
- MATN2 (matrilin 2)
- MCM10 (minichromosome maintenance 10 replication initiation factor)
- MCM3 (minichromosome maintenance complex component 3)
- MCM4 (minichromosome maintenance complex component 4)
- MMP12 (matrix metallopeptidase 12)
- MYBL1 (MYB proto-oncogene like 1)
- MYBL2 (MYB proto-oncogene like 2)
- PCNA (proliferating cell nuclear antigen)
- PDE4B (phosphodiesterase 4B)
- PFKFB3 (6-phosphofructo-2-kinase/fructose-2,6-biphosphatase 3)
- PFKP (phosphofructokinase, platelet)
- PGAM1 (phosphoglycerate mutase 1)
- PLA2G2A (phospholipase A2 group IIA)
- PLK1 (polo like kinase 1)
- PRKAR2B (protein kinase cAMP-dependent type II regulatory subunit beta)
- PRPF4 (pre-mRNA splicing tri-snRNP complex factor PRPF4)
- PSPH (phosphoserine phosphatase)
- RCAN1 (regulator of calcineurin 1)
- RCAN2 (regulator of calcineurin 2)
- RFC2 (replication factor C subunit 2)
- RRM2 (ribonucleotide reductase regulatory subunit M2)
- RTN1 (reticulon 1)
- SDC1 (syndecan 1)
- SORBS1 (sorbin and SH3 domain containing 1)
- SYNM (synemin)
- TFRC (transferrin receptor)
- TIAM1 (TIAM Rac1 associated GEF 1)
- TLCD3A (TLC domain containing 3A)
- TNC (tenascin C)
- TNIK (TRAF2 and NCK interacting kinase)
- TUBB6 (tubulin beta 6 class V)
- UCHL5 (ubiquitin C-terminal hydrolase L5)
- USP6NL (USP6 N-terminal like)
